Pasireotide (acetate)_Panc 03.27
Homo sapiens, Harmonizome dataset Tahoe Therapeutics Tahoe 100M Perturbation Atlas

Pasireotide (acetate) perturbation in Panc 03.27 cell line (Tahoe Therapeutics)

Set type: drug perturbation
Association: gene-drug perturbation associations by differential expression of gene following drug perturbation
Measurement: gene expression by RNA-seq

Increased expression (100):
LAMB3, RPS6, ITGA2, LAMC2, DSG2, TPT1, DCBLD2, MACF1, TMSB4X, RPL12, LAMA4, KRT18, LMO7, RPS8, AKAP12, MT2A, EEF1A1, RPS12, RPS19, CALM2, RPS21, DDX5, EIF3A, RPL19, HSP90AA1,
AFDN, MYO5B, TXNIP, LOC102724023, YBX1, DSPP, TACSTD2, HSPA8, GOLGB1, ARHGAP5, ETS1, RPL32, RPS3, RPS2, RPL36, TPM3, RPL26, RPL34, PPP1R15A, RPL8, RPS4X, EMP1, TPI1, G0S2, HSP90AB1,
INHBA, SFTPA2, SAMD4A, RPL18, MKI67, YWHAZ, DST, NPM1, BOD1L1, EHF, BCAR3, AREG, BZW1, KLF6, SLK, MYH9, YBX3, PLAU, TM4SF1, RPL3, ANKRD12, AHNAK, SMURF2, PARP4, PRRC2C,
INPP4B, ADAMTS9, MCFD2, MT1X, SRSF5, HNRNPU, RPL23A, EEF1G, SH3KBP1, SERPINB1, RPL14, HNRNPH1, ZC3H13, LUC7L3, BMAL2, YWHAE, BDP1, IQGAP1, RPL11, PRPF40A, SOX9, TMF1, BCL2L1, SLC35F3, RPL21

Decreased expression (100):
- GAPDH (glyceraldehyde-3-phosphate dehydrogenase)
- PTMA (prothymosin alpha)
- MUC4 (mucin 4, cell surface associated)
- KRT17 (keratin 17)
- FNDC3B (fibronectin type III domain containing 3B)
- GPRC5A (G protein-coupled receptor class C group 5 member A)
- DLG1 (discs large MAGUK scaffold protein 1)
- PCBP2 (poly(rC) binding protein 2)
- HSPA5 (heat shock protein family A (Hsp70) member 5)
- EPS8 (EGFR pathway substrate 8, signaling adaptor)
- HSP90B1 (heat shock protein 90 beta family member 1)
- EFNA5 (ephrin A5)
- C3 (complement C3)
- MUC16 (mucin 16, cell surface associated)
- UBC (ubiquitin C)
- MBNL2 (muscleblind like splicing regulator 2)
- ERO1A (endoplasmic reticulum oxidoreductase 1 alpha)
- SAMD12 (sterile alpha motif domain containing 12)
- FTH1 (ferritin heavy chain 1)
- POTEF (POTE ankyrin domain family member F)
- F3 (coagulation factor III, tissue factor)
- FTL (ferritin light chain)
- UBE2H (ubiquitin conjugating enzyme E2 H)
- SCD (stearoyl-CoA desaturase)
- LDHA (lactate dehydrogenase A)
- TBL1XR1 (TBL1X/Y related 1)
- ZSWIM6 (zinc finger SWIM-type containing 6)
- SEC31A (SEC31 homolog A, COPII component)
- POLR2A (RNA polymerase II subunit A)
- WARS1 (tryptophanyl-tRNA synthetase 1)
- MAML2 (mastermind like transcriptional coactivator 2)
- ZFAND3 (zinc finger AN1-type containing 3)
- TPM4 (tropomyosin 4)
- RNF213 (ring finger protein 213)
- IGFBP3 (insulin like growth factor binding protein 3)
- ZNF207 (zinc finger protein 207)
- UGCG (UDP-glucose ceramide glucosyltransferase)
- ZBTB20 (zinc finger and BTB domain containing 20)
- TSC22D2 (TSC22 domain family member 2)
- CAV1 (caveolin 1)
- WFDC2 (WAP four-disulfide core domain 2)
- ESYT2 (extended synaptotagmin 2)
- FUT8 (fucosyltransferase 8)
- HERC4 (HECT and RLD domain containing E3 ubiquitin protein ligase 4)
- CANX (calnexin)
- MBNL1 (muscleblind like splicing regulator 1)
- ETV6 (ETS variant transcription factor 6)
- PDIA3 (protein disulfide isomerase family A member 3)
- MAP3K13 (mitogen-activated protein kinase kinase kinase 13)
- NAMPT (nicotinamide phosphoribosyltransferase)
- STK24 (serine/threonine kinase 24)
- ANKRD17 (ankyrin repeat domain 17)
- GSK3B (glycogen synthase kinase 3 beta)
- RBM47 (RNA binding motif protein 47)
- BIRC6 (baculoviral IAP repeat containing 6)
- BBX (BBX high mobility group box domain containing)
- TFG (trafficking from ER to golgi regulator)
- EEF2 (eukaryotic translation elongation factor 2)
- OXSR1 (oxidative stress responsive kinase 1)
- PKM (pyruvate kinase M1/2)
- TC2N (tandem C2 domains, nuclear)
- RAB7A (RAB7A, member RAS oncogene family)
- TAPBP (TAP binding protein)
- PHC3 (polyhomeotic homolog 3)
- KRT7 (keratin 7)
- SORBS2 (sorbin and SH3 domain containing 2)
- RPL31 (ribosomal protein L31)
- DPYD (dihydropyrimidine dehydrogenase)
- ANKHD1 (ankyrin repeat and KH domain containing 1)
- KLHL24 (kelch like family member 24)
- AGAP1 (ArfGAP with GTPase domain, ankyrin repeat and PH domain 1)
- KDM2A (lysine demethylase 2A)
- SMCHD1 (structural maintenance of chromosomes flexible hinge domain containing 1)
- CCNY (cyclin Y)
- NUFIP2 (nuclear FMR1 interacting protein 2)
- TIMP2 (TIMP metallopeptidase inhibitor 2)
- SPDYA (speedy/RINGO cell cycle regulator family member A)
- ADAM10 (ADAM metallopeptidase domain 10)
- ZC3HAV1 (zinc finger CCCH-type containing, antiviral 1)
- MKLN1 (muskelin 1)
- WDR45B (WD repeat domain 45B)
- CALR (calreticulin)
- PTK2 (protein tyrosine kinase 2)
- P4HB (prolyl 4-hydroxylase subunit beta)
- NT5C2 (5'-nucleotidase, cytosolic II)
- ARHGAP26 (Rho GTPase activating protein 26)
- ARID4B (AT-rich interaction domain 4B)
- CTSD (cathepsin D)
- ATP11A (ATPase phospholipid transporting 11A)
- RPS27A (ribosomal protein S27a)
- LITAF (lipopolysaccharide induced TNF factor)
- OSBPL3 (oxysterol binding protein like 3)
- SKAP2 (src kinase associated phosphoprotein 2)
- TNFAIP2 (TNF alpha induced protein 2)
- RYBP (RING1 and YY1 binding protein)
- RBPJ (recombination signal binding protein for immunoglobulin kappa J region)
- DCAF6 (DDB1 and CUL4 associated factor 6)
- TNFRSF21 (TNF receptor superfamily member 21)
- TRA2A (transformer 2 alpha homolog)
- DAPK1 (death associated protein kinase 1)
